Set: CPC009 PC3 24H-BRD-K19724398-10.0
Species: Homo sapiens
Database: Enrichr library LINCS L1000 Chem Pert
Set type: genes differentially expressed after treatment with a drug or compound
Resource: https://clue.io/

Up-regulated or higher (68):
ADA ADCYAP1 AK2 AKR1C3 ANGEL2 ANGPTL2 ANKRA2 APOE ARL4C ART1 ATN1 BAP1 C11orf71 C1QB CALM1 CCHCR1 CCN2 CCND2 CCR3 CDK13 CDKN2A CHCHD7 COLQ CTSS CYB5B
CYP4A11 DHRS12 EDEM3 EGFR EHD1 EI24 ELAVL1 ENTREP3 ERG F13B FAM120A FAM174C FBXL6 FMO2 GNL3L GYPA GYS1 HAB1 HEMK1 HLF HLTF IL16 KDM5A MTMR7 NFKBIA
ODR4 P4HA2 PLCB3 PMS2P5 POU5F1P4 PPP2R3C PRCP PTPN21 PUDP RAD50 RBM6 RSU1 STX1A SYK TAF1A TANC2 TUBB6 UTP25

Down-regulated or lower (74):
FOSL1 DYNC2LI1 BNIP3 EIF3M TDP2 AKT3 IFNA14 INO80B AP3D1 AKR1C1 RADX HMOX1 HSPH1 NUP133 BTD MPP3 APEH CREB1 KNG1 EML3 CD55 ZMYM2 GAPDH CHN2 DCUN1D4
NPRL3 RETREG2 LAG3 MVB12B DICER1 CBFA2T2 ZNF783 ASAP3 ZNF79 GHR CASKIN2 CACNB1 CSN1S1 KYAT3 TERF2IP CD40 CD53 CACNA1I DNASE2 ZNHIT2 TRIM2 ZNHIT6 KIFC3 STAT5B CREBBP
TAPBPL ATRX TOR1A PHGDH MRM1 RRN3 HFE MEF2C BMP7 AKTIP CDKL3 AURKA ATXN7L1 IDH3G FRS3 FRZB NRIP2 ID2 ACSBG1 NRIP3 SLC66A2 AKT1 ASB4 PRR16
